Gene list: Fipexide
Species: Homo sapiens
Database: Enrichr library LINCS L1000 Chem Pert Consensus Sigs
Set type: genes differentially expressed after treatment with a drug or compound
Resource: https://maayanlab.cloud/sigcom-lincs/#/Download

Up-regulated or higher (245):
ABAT, ADAMTS5, ADIPOQ, AGPAT5, AK2, AKR7A2, AKR7A3, AKT3, ALDH1A3, ANKRD28, ANKRD49, AP3S1, APOD, APOLD1, ARG2, ARHGAP25, ARHGAP29, ARHGEF10, ARMCX1, ARMCX6, ASCL1, ATF5, AZGP1, BANK1, BARD1,
BBOX1, BICC1, BSPRY, C1QTNF3, CCN1, CCN2, CD79B, CD9, CDC42, CDC42SE1, CDH1, CDH6, CDKN2C, CDS1, CFAP69, CGRRF1, CHN2, CILP, CKLF, CLGN, CLIC4, CLIC5, COCH, COL15A1, COL16A1,
COL4A5, CPVL, CRY1, CSRP1, CSTA, CTBP2, CTSG, CTSK, CXCL12, CXCL8, CYTL1, DCLRE1C, DEFB1, DEGS1, DHRS2, DHRS7, DIO2, DNAJB1, DPEP1, DPT, DSP, DUSP10, DUSP2, EGF, EGR1,
EGR3, EIF4E2, ELK3, ENPP1, EPB41L4B, EPCAM, ERH, ETV1, FAM111A, FAP, FDFT1, FERMT2, FLG, G0S2, GALNT3, GALNT6, GINS2, GLA, GLB1L2, GOLT1B, GREB1, GULP1, GYG1, GYPC, HEBP1,
HOMER1, HOXC6, IDI1, IFT46, IFT52, IL1B, INHBA, ISLR, JUP, KCNE4, KCNJ8, KCTD3, KDM5D, KLF10, KLF6, KLHL41, KLK3, KLK5, KLK7, KRT15, KRT81, LAMC1, LAT2, LDB3, MB,
MELK, MGMT, MIPEP, MME, MMP11, MRPL57, MRPS35, MSMB, MT1F, MT1G, MT1H, MT1HL1, MT1X, MXRA7, MXRA8, MYBPC1, MYLK, NAMPT, NAT1, NBL1, NDUFA9, NDUFS1, NFATC3, NPIPB3, NPY,
NR3C1, NR4A1, NSDHL, NSL1, NUAK1, NUP85, NUTF2, ORMDL2, P2RX1, P2RY14, PCP4, PDGFRL, PDLIM3, PDLIM5, PEG10, PHYH, PIP, PLAT, PLAU, PLEKHA5, POLE2, PRELP, PRG2, PROM1, PRSS3,
PXDN, PYROXD1, RAMP1, RBFA, RDH11, RECQL, REG1B, REG3A, RELB, RELN, RFC3, RGS1, RGS16, RGS17, RGS2, RNF144A, RPP38, RTN1, RUFY2, SAMD4A, SAR1B, SC5D, SCGB1D2, SCGB2A2, SCML2,
SEMA6A, SEPHS1, SERPINB7, SERPINI2, SFRP1, SGCE, SGPL1, SIGLEC15, SIX1, SLC12A2, SLC25A37, SLC38A1, SLC75A1, SMAD1, SMURF2, SOBP, SOCS5, SPOCK1, SPON2, SPRY1, STEAP1, STUB1, TAGLN, TCIM, TEAD1,
TFF3, TGFB1I1, TGFBI, TGFBR2, THAP12, THBS1, TIMM8B, TIMM9, TIMP3, TM7SF2, TMEM106C, TRAPPC3, TYR, TYRP1, UBL3, WASHC4, XPNPEP1, ZBTB20, ZMYM2, ZNF410

Down-regulated or lower (245):
A2M, ABLIM1, ACKR3, ACOT13, ACSM3, ACTB, ADA, ADIRF, ADM, AHNAK2, ALDH5A1, AMIGO2, ANXA1, ANXA4, AQP1, AQP3, ATP2B4, AUTS2, BAG3, BEX1, BMP6, BPGM, BSG, C4BPA, CA12,
CA2, CA9, CACNA2D2, CALR, CAPNS1, CAV1, CAV2, CD14, CD163, CD74, CEACAM6, CES1, CFD, CFI, CHMP2A, CHST2, CITED2, CLEC3B, CLU, CNOT4, COL1A2, COL21A1, CRK, CST3, CTSE,
CX3CL1, CYP26A1, DAP, DAPK1, DDX3X, DLX5, DOCK9, DST, DSTN, ECPAS, EFNA1, EIF2S3, EIF5A, ELF4, EN1, ENPP2, EPHA3, EPHX1, FABP4, FBP1, FBXW2, FEZ1, FGFR3, FNBP1, FNDC3B,
FOLR1, FSCN1, FXYD3, GANAB, GJA1, GLUL, GNAQ, GOLGA2, GPC4, GPI, GRIA2, GRK5, GSTT1, HBB, HBZ, HEY1, HIP1, HMGN3, HSD17B6, HSPB8, HTATIP2, HUWE1, ID1, IFI27, IFITM1,
INPP4A, ITM2A, ITPKB, ITPRID2, IVNS1ABP, KDM7A, KLF5, KLHDC2, KRT13, LEFTY1, LIN28A, LMBRD1, LPCAT1, LTBP3, MALL, MAOA, MCOLN1, MDFIC, MET, MGLL, MGP, MID1IP1, MKRN1, MMD, MMP10,
MRPS30, MSN, MYLIP, MYRF, NACC2, NDRG2, NDRG4, NELL2, NID1, NNT, NPY1R, NRN1, NTS, NUP62, OBSL1, OSMR, P3H2, PCDH17, PCYOX1, PDZK1IP1, PELI1, PGRMC1, PHACTR2, PIR, PKM,
PLAAT3, PLAAT4, PLBD1, PLEKHA1, PLLP, PLPP3, PLTP, PMP22, PODXL, POLR2I, PPA1, PPFIBP2, PSAP, PSAT1, PTP4A1, PYGB, QKI, RAB9A, RASGRP1, RBM34, RBPMS, RCAN2, RCN1, RGCC, RGS5,
RIDA, RNASE1, RNASET2, RND3, RNF128, RPS4Y1, RPS6KA2, RSL1D1, SALL1, SAMSN1, SCD, SDC4, SELENBP1, SELENOP, SERPINB1, SF3A1, SFTPA2, SFTPC, SFTPD, SHB, SHC1, SLC15A3, SLC2A10, SLC35A2, SLC6A8,
SLC7A5, SLC7A7, SLC7A8, SLPI, SMC1A, SORBS2, SPRR3, SSBP3, STAT6, STEAP3, STK26, STOM, STS, STX3, TDP2, TENT4A, TF, TKT, TLE4, TLN1, TLR4, TMEM47, TMT1A, TNPO3, TOMM20,
TOMM34, TPBG, TPD52L1, TRIM22, TRIP6, TXN, UBA1, UBQLN2, UBXN7, USP33, VPS28, VSNL1, VWF, WBP2, WDR45, YIPF3, YPEL5, ZDHHC11, ZFAND5, ZIC1
